# CRCGN014_HEPG2_3H:C16

Organism: Homo sapiens
Source: Harmonizome dataset Carcinogenome Chemical Perturbation Carcinogenicity Signatures
Set type: small molecule perturbation
Association: gene-small molecule perturbation associations by differential expression of gene following small molecule perturbation
Measurement: gene expression by L1000 assay

trans-cinnamaldehyde 40.4 um perturbation at 3 h in HEPG2 (Carcinogenome)

Increased expression (58):
- HSPA1A (heat shock protein family A (Hsp70) member 1A)
- HMOX1 (heme oxygenase 1)
- ABHD4 (abhydrolase domain containing 4, N-acyl phospholipase B)
- DDIT4 (DNA damage inducible transcript 4)
- BAG3 (BAG cochaperone 3)
- PRR15L (proline rich 15 like)
- MYLK (myosin light chain kinase)
- ADRB2 (adrenoceptor beta 2)
- TIAM1 (TIAM Rac1 associated GEF 1)
- CBR3 (carbonyl reductase 3)
- TXNRD1 (thioredoxin reductase 1)
- MSRA (methionine sulfoxide reductase A)
- TRIB3 (tribbles pseudokinase 3)
- INPP4B (inositol polyphosphate-4-phosphatase type II B)
- CIAO3 (cytosolic iron-sulfur assembly component 3)
- UBQLN2 (ubiquilin 2)
- HSPA1B (heat shock protein family A (Hsp70) member 1B)
- JADE2 (jade family PHD finger 2)
- CARMIL1 (capping protein regulator and myosin 1 linker 1)
- NOTCH1 (notch receptor 1)
- MTHFD2 (methylenetetrahydrofolate dehydrogenase (NADP+ dependent) 2, methenyltetrahydrofolate cyclohydrolase)
- KEAP1 (kelch like ECH associated protein 1)
- PCK2 (phosphoenolpyruvate carboxykinase 2, mitochondrial)
- KIF20A (kinesin family member 20A)
- ZNF589 (zinc finger protein 589)
- LPAR2 (lysophosphatidic acid receptor 2)
- E2F2 (E2F transcription factor 2)
- PTK2 (protein tyrosine kinase 2)
- PLS1 (plastin 1)
- NOL3 (nucleolar protein 3)
- COL4A1 (collagen type IV alpha 1 chain)
- DNAJB1 (DnaJ heat shock protein family (Hsp40) member B1)
- CHN1 (chimerin 1)
- FCHO1 (FCH and mu domain containing endocytic adaptor 1)
- ZNF322 (zinc finger protein 322)
- ABCB6 (ATP binding cassette subfamily B member 6 (LAN blood group))
- ETS1 (ETS proto-oncogene 1, transcription factor)
- CHMP6 (charged multivesicular body protein 6)
- EZH2 (enhancer of zeste 2 polycomb repressive complex 2 subunit)
- C5 (complement C5)
- BRINP1 (BMP/retinoic acid inducible neural specific 1)
- TGFBR2 (transforming growth factor beta receptor 2)
- BCAS4 (breast carcinoma amplified sequence 4)
- MMAB (metabolism of cobalamin associated B)
- ELOVL6 (ELOVL fatty acid elongase 6)
- ZBTB18 (zinc finger and BTB domain containing 18)
- RAB27B (RAB27B, member RAS oncogene family)
- SHB (SH2 domain containing adaptor protein B)
- PPARG (peroxisome proliferator activated receptor gamma)
- AARS1 (alanyl-tRNA synthetase 1)
- HSPA6 (heat shock protein family A (Hsp70) member 6)
- HOXA10 (homeobox A10)
- PMM2 (phosphomannomutase 2)
- RIPPLY2-CYB5R4 (RIPPLY2-CYB5R4 readthrough)
- GPATCH2L (G-patch domain containing 2 like)
- MEST (mesoderm specific transcript)
- NCS1 (neuronal calcium sensor 1)
- ST14 (ST14 transmembrane serine protease matriptase)

Decreased expression (33):
PCNA CCNB2 LDHD ARID5B NFKBIA IER3 DUSP6 SLC35F2 PKIG VAT1 MRPS2 OXA1L UBE3C PIK3R4 CD320 ST6GALNAC2 ID2 FGFR4 STAMBP ZNF586 YTHDF1 CSK STUB1 DNAJC15 GLOD4
ELAC2 NGRN RPIA PGM1 GRWD1 DCK NDUFV1 PARP2
